c-Kit-IN-1_NCI-H460
Homo sapiens, Harmonizome dataset Tahoe Therapeutics Tahoe 100M Perturbation Atlas

c-Kit-IN-1 perturbation in NCI-H460 cell line (Tahoe Therapeutics)

Set type: drug perturbation
Association: gene-drug perturbation associations by differential expression of gene following drug perturbation
Measurement: gene expression by RNA-seq

Increased expression (100):
GBE1 ESYT2 TRIO ASPH TXNRD1 NAMPT GRAMD1B PDE10A MCL1 MYOF CD109 DGKD LIMCH1 CRIM1 EEF2 SPTBN1 CXCL8 SAMD4A FMNL2 KMT2C CTIF EZR TBXT EPB41L3 KYNU
ZEB2 FLNB TNFAIP3 HERC4 SLC2A3 GDA SPAG9 TGFBR1 RASSF8 CREB5 PALLD CDH11 ANTXR1 EEF1A1 HNRNPU ABL2 PPFIBP1 SOD2 MSN SFTPA2 MGAT5 PTK2 PABPC1 CENPF HNRNPA1
PTEN DYNC1H1 PCBP2 CHD1 SH3KBP1 SLC2A13 ANXA2 KMT2E FNDC3B PTPN14 AGTPBP1 CTBP2 COL8A1 ZNF638 EFNA5 NBAS USP34 NCOR2 CUL4A P4HA1 HELZ GPRC5A CDK6 ARIH1 PDLIM5
SFPQ NDRG1 ERO1A RAPH1 SPTAN1 ANO6 ANKRD28 MATR3 AKAP13 ASH1L B2M GALNT2 HIVEP2 NCKAP1 MKI67 UBA6 FAM13A TOP2A LAMC1 APLP2 P3H2 ATP2B1 CTNNA1 IL6 XPO1

Decreased expression (100):
CD55, PDE4D, FN1, PLCB1, PDE3A, ADAMTS6, HSPA5, RPL26, PCBP3, TPT1, VCL, RPL12, RPL31, RPS24, ACTG1, RPS3, RPS27A, ADGRD1, RPL37A, CDH13, SEMA3A, RPS12, NALF1, TFPI, FTL,
RPS6, RPL38, NCOA7, NCKAP5, PTMA, RPL9, RPLP1, RACK1, RPL11, RPL13A, RPS17, AGAP1, DPP10, RPLP0, RPL19, RPS23, DST, RPL37, RPS29, IMMP2L, RPS8, RPL35, PRELID2, NOP56, RSL1D1,
RPL34, PITPNC1, TENM3, HSP90AB1, RPL35A, RPS2, DCBLD2, RTN1, SLC7A2, DNAH14, ESM1, MAML3, RPLP2, NRCAM, RBMS3, RPS25, THSD4, CCDC68, SOX4, CTNND2, RPH3AL, PA2G4, RPL22L1, RPS13, SCD,
GLCCI1, RPS21, PRKAA2, RPL23, RPS5, BZW1, TPM4, SOX6, DNAH11, RPL27, RPL30, AEBP2, ATP5F1B, NME2, PCDH9, GABRE, INTS6, VDAC1, CANX, SLC16A6, SEMA3D, HMGA2, RPS14, RPS10, RPS15
